# CRCGN017_MCF10A.TP53.M_24H:K23

Organism: Homo sapiens
Source: Harmonizome dataset Carcinogenome Chemical Perturbation Carcinogenicity Signatures
Set type: small molecule perturbation
Association: gene-small molecule perturbation associations by differential expression of gene following small molecule perturbation
Measurement: gene expression by L1000 assay

curcumin 33.7 um perturbation at 24 h in MCF10A.TP53.M (Carcinogenome)

Increased expression (1000):
NFKBIE, GADD45B, CERK, COMP, HSPA1A, TAF5, HMOX1, TIMP2, MMP2, INTS3, MYL9, TGFB3, SNAP25, TERT, ITFG1, EGF, PAF1, CIAO3, SMIM40, H2BC21, SPAG4, FOS, GDAP1, UBQLN2, TRIB1,
SOCS2, ZFPM2, TRAPPC6A, PTK2B, IFNAR1, NHLH1, GARRE1, WRNIP1, HSPA6, ATP1A3, ISYNA1, PPP1R13B, RIC3, NOPCHAP1, MOCS1, EML3, DFFA, ARID5B, SYP, GPR176, NALF1, KIF26B, ITIH4, OR10J1, DCUN1D4,
GRIN2A, SOX5, GATA2, FSHB, PTPRN, PTGIR, HILPDA, ADA2, AIFM2, ZNF175, SYN1, TAS2R3, TREML2, FRY, BAG3, ARPIN-AP3S2, MAMLD1, CD101, SLC4A8, ZNF423, PPOX, ITIH1, SERPINA6, ZKSCAN3, CCL2,
NFATC4, ANO2, FBXL7, JCAD, ARL4C, KRT83, DAO, LGI2, REC8, ZNF304, ZNF589, RCBTB2, CPLX3, ANGPT2, SNAI1, ABL2, UGDH, FAT1, SIGLEC9, HERPUD1, HTR1E, GPRC5D, CHN1, HLX, DNAH17,
TMEM143, ANGPTL3, SCAMP5, ACVR2B, PHKG2, NACAD, CA7, NOTCH4, APLP1, CHRNG, PDGFRB, CDK3, AP3B2, SNX11, CDON, ESRRG, CRABP1, SIK2, GHR, CYP2C8, TRHDE, EYA3, LRIG2, ELL, AIPL1,
MYO15A, INA, FGFR4, NTNG2, DNAH2, KIAA1614, OR2C1, CA5B, TDRD12, DNASE1, NRXN3, HAO1, SNX13, JHY, HSPA1B, AJAP1, ROBO3, ZNF235, ESM1, SCN3A, GHRHR, CRYBA4, GJD3, UNC5C, ADCYAP1,
RFX3, TEX15, RAPGEF1, GPATCH2L, BAHD1, CAPN11, FUT1, LIN37, CEP164, BTK, FGF23, TSHB, KIT, FSCN3, TRHR, ARMCX5-GPRASP2, ARRB2, UNC13A, PCDHB8, PDE6A, CELA2B, LRRK1, DENND4A, ZBTB10, MAT1A,
HOXC5, RDH16, TRANK1, DOT1L, SOX2, FCHO1, TCP10L, TOM1L2, JADE3, GNB3, ZNF154, ELAVL4, OR10H3, SCIN, PLPPR4, MCHR1, NHLRC1, ZKSCAN4, CBFA2T3, CRHBP, MTMR10, CNMD, COL11A1, ARHGAP44, ADH1A,
NEUROD1, SLC9A3, ZNF93, DNAH6, ZNF696, MSI1, IKBKB, CHRNA3, MC5R, BUB1B, CEP41, GRM6, EFR3B, TERF2, TBC1D17, CADM1, LAIR1, TAS2R4, ENTREP2, MIMS2, PPEF1, TFDP2, CCDC15, GDI1, GPER1,
ARID3A, APBB3, KCNA1, LUZP4, CALY, PMCH, LGALS9C, CA4, MASP1, BCL9, STMN2, TULP2, ASGR2, FSCN2, ZNF701, ZIM3, TBXA2R, ITGA1, NXPH4, NGRN, PRDM12, KCNA10, CSHL1, CCP110, RAPGEF5,
INS, SPIN2A, COLEC10, THSD4, MAN2C1, LOC122526780, EMSY, GRB7, GNAT2, TSPAN7, WNT6, DNAI4, ATP6V1B1, ICAM5, STK10, GLI2, ZNF586, NHLH2, CHRM2, GPR132, PHAF1, TRIM46, IL1R1, PCDHGA1, MAU2,
FAM163A, CRYGA, RBPJL, MC4R, TRO, PLAAT2, KATNIP, ST6GAL1, PRDM14, APOBR, UCP1, CRMP1, SMNDC1, CHST1, SCGN, IGFBP3, TTLL7, TPH1, PACC1, PLA2G4A, SLC7A2, ZNF250, AANAT, NFASC, NR5A1,
ETV3, ZNF415, C8G, C5AR1, SALL2, DNASE1L2, PAX4, PLSCR1, IFNW1, SYNPO2, KCNJ5, ZNF682, LHX3, ZFR2, PMFBP1, CD200R1, ZNF816, PKD1, HLA-DRA, CNGA3, SSTR2, RNF25, CSH2, PROP1, ELMO1,
COL8A2, TSNAXIP1, CLDN14, RAPGEF3, PRX, TEK, PSME3IP1, SLC6A16, EMC10, LOC102725023, NPAP1, TEC, ACTL6B, ZNF667, TRAM2, EPHB1, KDR, RASL11B, DOK5, VAMP1, CCL1, IGFBP2, ISOC1, ZNF331, FSD1,
SLC27A6, SARM1, AGTR2, DYRK3, ZNF550, ANGPTL2, APOL5, ADCYAP1R1, WDR91, OR11A1, FRMD1, AQP8, GPR63, SCG3, PRKG1, GUCA2B, LRCH1, ATP8B3, GPRASP1, COL11A2, DIPK2B, CHRM5, KCNE2, ADAP2, PRSS50,
GDAP2, ATG10, CACNA1C, SSTR1, RRH, IGFBP5, CCR2, HHLA1, ZNF623, SSTR3, CLIP3, ARC, HCN4, GH1, TNFSF18, G6PC2, CRX, GRK3, TAS2R13, CHAC1, PCDHGA10, SLC15A3, ASCL3, COQ8B, INSRR,
CPEB3, DUSP21, SERPINA10, RGSL1, SEC14L5, IFT70A, HDAC9, TWIST1, OMP, LGI1, KDM5C, OR2H1, ERBB4, OPN1MW3, CNNM2, SIPA1L3, IFT22, MAG, RPGRIP1L, KLK1, POMC, LCN1, GH2, PNOC, SCN8A,
MROH7, CNOT3, NEU3, THEMIS2, UNC5B, COPZ2, OR1D2, IDH2, ZNF440, FLT4, PCDHGA8, PRAMEF10, PCDHGC3, PROZ, DNAI7, SCG2, DFFB, BMP4, GJA8, PRKCI, HINFP, ZSCAN2, NDST3, ADAT1, LOC102724560,
ZNG1A, ANKRD37, SCN4A, ZNF500, TAS2R16, GAGE8, LECT2, RAP1GAP, BMP10, HOXB8, RALYL, TAS2R7, B3GAT1, NOVA2, ADAM21, WNT3, CD86, CRB1, TAGLN3, TENT4A, ITIH3, ACR, TRIM24, GNA14, TRIM45,
STON1, IPO8, TENM4, GPR50, EGLN3, EMX1, KDM6B, TAAR2, AMPH, KIAA0513, OR1G1, PRKCE, CDK5R2, SUPV3L1, ZNF780A, SETD6, QSER1, NNAT, CSPP1, ZFTA, CCDC87, PDYN, RAB11FIP2, PEX5L, GAGE1,
SLC24A4, GFM1, MEIS2, PPIL6, KDM8, IFFO1, GNG13, SORCS3, PRH1-TAS2R14, HTR3B, BMPR2, SH3BP5, AFM, STXBP5L, RASA3, PDZD7, SLC4A5, A4GNT, TLR7, LOC107987479, GPC5, ZNF221, IFNA7, ZNF222, ARMCX4,
RSPH6A, ABCG4, KCNB2, MX1, IMPG2, CDKL1, CHRNA10, INHBC, PSG11, SLC19A3, RBM12B, ZNF471, IL9, PIK3R5, SOX18, GNAT1, C2CD3, ADAM11, FGFR2, ZMAT4, IFT54, RNF17, ZSCAN9, SV2A, CCDC121,
SLC8A2, PNLIPRP1, KRTAP2-3, ST3GAL2, PODNL1, RUBCN, GPR45, ZNF257, NCR2, FSHR, GPR75, NEUROG1, SLC2A4, PRKCQ, GCG, SSTR4, MEF2C, ZNF34, KCNK5, TBX6, STX2, MAGEC3, ZNF345, GP9, CLCN2,
CLEC4M, THPO, LRRC49, GTF2IRD2B, RAD52, SPATA17, FTCD, HYI, CEACAM4, ZNF287, VN1R1, PDE6H, NMBR, IRF9, KLC3, VTN, KLK15, ZNF548, CYP2A7, SYNGR4, ICAM1, STIMATE, WFS1, CCR8, DAGLA,
CCDC169-SOHLH2, KRT32, ZG16, OTOR, ACTL8, GPR85, PLG, PAGE1, CBLN1, TRIM13, SLC18A1, CARD9, RPE65, UVRAG, C5, PSRC1, FRMPD1, RAB43, CLXN, CCDC30, UBE2L6, LRRN2, DNAJA4, CTNNA2, OR1A2,
TRAPPC14, ZNF343, ALPK3, CAB39L, OPN1SW, RIMS1, AVPR2, ACVRL1, IFNA2, CYP7B1, KCNC1, PACS1, TIMM50, KCNJ14, NTN1, H2BC9, PCDHGA11, MAP4K2, PRDM9, ADAM30, NPVF, MEPE, GSDMB, RFX1, NPY4R2,
GHSR, CCL3L3, GSTM2, CHST4, KCNN3, PPM1E, INSM1, ZP2, PLGLB2, CDX4, DTX3, SLC17A6, SLC6A12, PELI1, CLDN17, TMEM212, SLCO3A1, E4F1, SLC6A5, CACNA1H, MZB1, MSR1, GHRH, VPS33A, OR1E2,
ST8SIA3, CAPN9, CREB1, EPCIP, GNL1, TNFRSF11A, KNG1, DOCK10, GNRHR, COL9A1, DMD, OR3A1, SYN2, SLC38A4, NHERF2, TET3, LINC02210-CRHR1, VCPIP1, PCDH12, B4GALNT1, PKDREJ, GPR32, HABP2, H2BC17, PLA2G2F,
NFE2L2, CIRSR, TCIRG1, GLRA1, TEF, IER5, EMILIN2, RGS2, ENTPD5, E2F2, RIMBP2, ZNF286A, SMG9, EXOC6B, VRTN, NTRK1, EGFL6, CHRM4, B3GALT1, MAGEL2, ZNF835, FETUB, SLC12A3, CHRFAM7A, FRMD4A,
SLC1A7, FGF5, TAAR5, LYN, IFNA21, LMAN1L, CPSF4, KCNH6, SLC22A13, USH2A, CIBAR1, F2RL2, GRM4, SLC11A1, PDE6B, H4C7, TFAP2A, KCND1, FAABTP, GABRG2, DYNC2H1, CLEC5A, GAB2, MGA, ZNF225,
TASL, RPS6KA6, TEX13A, OR2B2, CD80, BACE1, PIGU, RPL39L, TAF1C, TMEM259, PCDHGA9, FOXH1, GABRA4, IL25, ADAMTS13, P2RY4, TDO2, SEMA7A, ZNF232, H2AP, ZNF549, ZNF227, PPP1R15A, ZXDA, MYCT1,
C3AR1, ADAMTS12, GCNT4, IL33R, ARHGEF15, FEZF2, SNCB, TP53, IRF7, WDR46, MAPK8IP2, ADTRP, MTM1, NPHP1, TREH, OR7A5, PDHA2, ONECUT1, PITPNM3, CCDC181, KIF13A, TAF4B, OR2W1, CYSLTR1, PDE12,
TAC3, PTCD2, GRIK4, BDKRB1, KCNMB3, FAM153A, UCP2, DEPP1, KCNB1, GUCY2F, ZNF749, GABRB2, OR12D3, CCKAR, GRAP2, SLC10A1, SGSM2, RASSF8, ORM1, ABCA7, TJAP1, SIGLEC6, ZNF675, ADM2, RAG2,
KRT35, WT1, SOX14, ECEL1, ZNF234, ANKRD34C, AP1G1, SULF1, PRKACG, IL1RAPL2, SENP7, EPS8L1, AMELY, CETN1, HYOU1, C8B, DNAAF8, FGF22, HIF3A, SERPINI2, SRY, CPSF7, SCAI, KNTC1, SEC31B,
RHEX, GPR15, CFHR5, IFT27, TRIM3, RFX4, NECAB2, BIRC7, PCDHA2, OR10H1, PRDM5, NPBWR2, CRLF2, XRCC2, RABEP1, SEMA6B, CCDC177, GRIN2B, ANKH, ARHGAP45, KLHL29, CAMK4, MAPRE2, NFKBIL1, GPLD1,
GK2, PFKFB2, TLX2, CTRC, HDAC5, OR7A10, CFAP43, XCR1, CALHM2, SLC17A4, OSER1, ASPHD1, UGT2B15, PLCL1, GRIA4, SPATA7, LPA, ZNF710, OLFML2A, KLHL1, RASA4B, MGAM2, CYBB, CRYBG3, TTBK2,
NOTCH3, MYO3A, BTNL2, RBM41, TREX2, TACR3, AGRP, CYB5R5, DCX, ATXN3, NEUROG3, PLA2G6, FLT1, P2RX3, KLHDC3, EIF2B4, DRD2, ZFP2, BPY2B, NDUFAF5, KCTD20, CDIP1, CNTN2, TRAF6, CHGB,
TRPM3, CACNG2, ART4, NYX, CACNA1E, KRT3, ID2, IFT140, CENPO, ADH6, IL6R, GPR3, ACSM3, LAP3, HSD17B6, ETS1, GRAPL, AICDA, PAPPA2, ERN1, ZIM2, CRYBA2, SCN11A, GOLGA6B, MMP8,
ZNF559-ZNF177, KIF1A, PCDHGB5, COLQ, RSF1, PKNOX2, POFUT2, H1-2, SHOX, SIX6, FRZB, SHB, CABP2, TRPM6, EPN3, BAIAP3, PTGDR2, SLC34A1, KCNJ1, MPP2, OPRD1, BTG4, RTN2, ZNF79, ZNF778,
H2BC12, SLC6A9, MEF2D, OR1E1, GRK1, TBC1D31, PEX6, SLC6A13, DENND2A, HIC1, BRSK2, MMAB, SPAM1, CD93, TAS2R10, JAM3, PCDHB1, MAGI2, MOG, IFNA8, ADGRG3, TRIM36, CSDC2, OSBP, OR10H2

Decreased expression (1000):
HOXA5 CTSL PPIC UBE3C KRT14 TARBP1 UQCR10 CD81 CDC25B ANXA7 PYGL PGM1 CDC20 DHRS7 CNDP2 TIMM9 ASCC3 SNX6 SLC25A46 PCBD1 AKT1 ADRB2 SACM1L LDHD LRP10
MSMO1 ARFIP2 IARS2 STUB1 BLCAP SDHB LBR SLC35B1 TNIP1 BLVRA DUS1L DCK MYC CCNB2 MAPK13 INPP1 PSMG1 KIF14 PUF60 TSPAN3 NIT2 GLOD4 GTPBP8 MRPS7 SUV39H1
TWF2 CRTAP GALNT11 PSME1 DSG2 MRPS2 USP14 NHP2 LRPAP1 LPGAT1 ORMDL2 STOM ANXA3 MRPS16 BUD23 SLC35F2 MPZL1 KIF20A NLRP2B EBNA1BP2 CNPY2 OSBPL8 RAD51C IMPA2 MNAT1
TMEM50A YTHDF2 MRPL58 TMSB4X MICU2 LYPLA1 NNT HNRNPH2 STOML2 S100A2 IBTK PPA2 DDIT4 TOP2A C2CD5 ELOVL6 MRPL12 CHPT1 NDUFA1 HDAC2 MRPL17 TCERG1 DLGAP5 STMN1 ADO
TGFBR2 FKBP3 KDSR KRT17 SEC61A1 POLR2F ERH JPT1 NCK2 TMX1 SLC22A5 MED4 UROS LAMB3 FPGS ALDH9A1 FSTL3 SNX17 NDUFB1 CST3 NFKBIA FABP5 CDC123 PROCR AFG3L2
KRT10 CD58 DCTD VDAC1 LRBA MICALL1 MRPL33 GALE ARL6IP5 CTPS1 ACOT9 RRAGA SNRPF TMCO1 NPC2 SLIRP FHL2 NDUFA3 PSMB8 CMPK1 HMGCS1 TRAPPC3 OXLD1 SERPINB6 MGST2
RPS6KA1 PEBP1 CEBPA PRMT5 AP5M1 SH3D19 RPL36AL COPZ1 ENDOG CD151 ECHS1 EIF3I C1QBP TMEM147 BACE2 B4GAT1 ACTR10 PGRMC1 REEP5 SLK PAFAH1B3 PSMD10 PCNA CDCA4 HSD17B11
RPP38 CCNA2 SNX24 GOLGA4 AMZ2 PRR7 PIK3R1 ASF1B DDX5 TEX264 GDE1 GADD45GIP1 TOP2B ASAH1 ARL10 BMAL2 EDF1 EVL MRPS15 TSPAN14 ILK CXCL1 ZDHHC24 MRPL3 DNTTIP2
PPP1R8 APPL1 RPL36 TXNDC9 SERPINB3 SREBF1 RPS27A PPIE STAMBP VPS26A COQ2 ADGRE5 PTPN12 WDR83OS PRKCH PORCN POLR2L ZNHIT3 UBE2E1 SEC13 GTF2H5 RNF220 PEF1 CCT7 ZMPSTE24
GET3 TSPAN6 CTSC DCTN3 SLC19A2 ABCE1 PSMA4 PTER BCR RXYLT1 TMEM106B PSMB6 PARP4 INPP4B SEMA4D WASF3 TAC4 KLRC1 TCTN1 ZNF274 IFITM3 ADI1 G6PC3 S100A11 MYDGF
OXSM GRWD1 PSMB7 PTGES OGFRL1 PPP2R3C NDUFS5 CLIP4 SKIC2 ATP6V0E1 PSMA3 TMEM109 ATRAID GCSH TECR PRDX4 TUBB6 USF2 MAP3K4 SLC41A3 IFITM2 TUBG1 PPP2R2A CDK4 CMC2
ARPP19 UFM1 PLK1 PLGRKT AKAP11 ARPC5L POLE2 AMDHD2 CHEK2 NDUFA8 S100A4 NDUFB2 PARP1 LTBR ADNP2 KRT6A VAT1 HOXA10 ACSL1 UBA3 SSR2 PSMB3 ALG5 TCEAL4 HOXA10-HOXA9
NEDD8 SIGMAR1 GET1 MUL1 SLC39A6 ATG9A TMED3 SELENOF COX17 CTSW MAP3K6 SSBP1 BNIP2 IL32 TUFM RABAC1 SDHC SRPRB POLDIP2 COMMD8 MKRN2 KRT7 NELFB LASP1 COA3
ISCA1 SAV1 COCH SYNE2 DDX54 NDUFC1 EAPP KIF2C RSAD1 SLC39A4 NDUFB6 TACC3 GFUS CASP7 ATP5PD PCDHB16 RLIG1 NPR2 CLOCK RBBP7 RAN FLOT2 CSTF3 ERAL1 KRR1
GSTP1 PIGH SKP1 ITGB6 COQ3 IARS1 VPS4B SUCLA2 MRPS33 LGALS3BP PMPCA TRIAP1 APOO PPP4R1 GTPBP6 PCCB CASZ1 GIPC1 LDLRAP1 SACS NME1 SEC23A NIPSNAP1 ATP5IF1 RSRC1
PPP1R14B EMC6 PLIN3 STK25 TFDP1 MECR PFKP TM9SF1 ZBTB35 EPRS1 SPRR1A RAB5IF GNG10 DYNLT3 SF3B5 SULT2B1 STAT3 ADH5 DCTN6 CDKN3 HOMER1 MYL12B ETFB GPD1L BCL11B
SAR1B DOLK HDDC2 RAB22A TRPC4AP NPLOC4 IDI1 SERPINE2 UQCRQ HACD2 CDIPT OAT CDCA3 JADE1 S100A10 PIAS3 GTF2A2 ZNF672 SUPT16H GLB1 PRPF18 PLEK2 SLC52A2 SUN2 CLTC
LOC128966597 PSMD8 TBC1D2 NPY1R CD320 COPB1 NT5C TIMM13 MPC1 UBE2C MRFAP1L1 ARPC1A TMED1 STXBP1 SCAP SPRR1B RPS26 POLR3K C1GALT1C1 IL18 SPTLC1 ATP5F1A TRIOBP P3H4 TMEM11
SRRD SESN1 ATP5MF VTA1 SSNA1 DNAJC15 SKAP2 PPP1CA RHOA TNFRSF10B DIAPH1 SLC6A14 OLA1 CDK2AP1 PRPS2 PPCS CDK7 COX6B1 PFDN1 PITRM1 RPL26L1 GRSF1 EPHB2 IFRD2 RDH11
XPO1 ZDHHC18 DNM1L PCMT1 CCT4 LAMTOR2 EIF6 VPS4A CYB561D2 DSG3 PHF2 FXN PDHB EIF3B SCARB1 NUP205 ALG6 TZMP1 POMP MICA RPS27L ANP32E DHCR7 ABCF3 NSMF
ESD DMAC2L NUCKS1 DYNLRB1 F3 MTX1 XPO6 LARS2 CENPA YIF1A IRAK1 BICD2 ANKRD10 COXFA4 SEPTIN9 LACTB2 PHF11 ADSL B2M UCHL3 PRNP MRPS35 UNC13B KDM1A HIGD1A
CRYZ CLTA EXOSC8 RTRAF ISCU CKAP5 TMEM9B EEIG1 SRMS BECN1 COASY TMEM222 SNRPG UBL5 NCOA4 FLNB RNF103-CHMP3 GPN1 YWHAB RABGGTA ACP6 MVP PES1 DARS1 ITGB3BP
RPL35 GGNBP2 EIF1AY TMBIM4 SAC3D1 GMPPB NIPSNAP2 RBFA BAZ1A RTCB POLR2I AHCYL1 SPAG7 ICAM3 KRT15 DDB2 CST7 HSD17B10 COX7A2 ZNF185 SRFBP1 ATP5MJ ARL6IP1 BTN3A2 OXCT1
TSPO ACY1 ZNF32 NUDT18 VCP MYCBP IDE WDR1 TCN1 RNPS1 LYSET TSNAX DCLRE1A MRPL42 DENR ATP6AP2 BST2 MRPL19 CRYL1 LAD1 CNIH1 LIPG REXO2 TMEM43 CLDN1
APEH MSRA DPH2 MDH1 RBM3 CTAGE8 GZMK CNOT7 S100P UQCRC2 CAPNS1 FASTKD3 TM2D1 NARS1 SLC30A9 TXNL4A MCUR1 MCM3 SNRPD2 ATOX1 CAVIN2 RPL6 UBP1 MRPL23 MTMR6
PRDX1 SERPINB4 AGMAT ALDH18A1 RPLP0 CMTM6 GSTK1 ACO1 HARS1 CKAP2 RPL32 BABAM2 ACSF2 TMEM267 LY6D BZW1 THOC7 TSKU GMDS RETSAT PCTP TMEM185B BHLHE40 CAPZA2 PINK1
INTS13 SNUPN CD59 PRKAR1A RHOT1 HMGN1 BIRC2 FTSJ1 SNRPE GALNT1 PSMD14 BCAS3 ATP5PF ZDHHC6 RAI1 TRIM16 TOMM70 ANAPC5 ANO10 MTX2 TIMM17B NEK7 GZMA ITGAE MT1X
MMP24-AS1-EDEM2 NDUFA9 BOLA2B CRLF1 EMC8 DDX10 RPS27 AKR1B10 MRS2 LSM7 PYROXD1 NDUFS8 ATP6V1G1 PNKP INTS12 FASN DECR1 CCL18 IGFBP6 FAM222B TBC1D3G DCBLD2 RYR1 UBE2G2 PRAF2
KRT16 ATP5PO NAE1 RBBP4 FKBP14 ARF5 SRP9 SNAPC1 NDUFB7 PYGB RBM23 SKIC8 MAPK9 RFC2 PFDN2 SRP72 RPL21 APOBEC3C ATP1B1 CLCA2 ADIPOR1 UGCG LSM3 HNRNPAB NUP54
PDCD5 RPS4X ZNF443 FBXL5 COPS4 RPS17 RPL11 NELFE POMGNT1 H2AZ1 CDC23 HOXC6 ZDHHC3 TMEM134 TMEM33 ADIPOR2 ATMIN PEX3 CYFIP2 RACGAP1 SPDL1 KRT6B NPY5R PHB2 LAGE3
SEH1L SPCS1 UQCC1 SERBP1 RWDD1 AQP3 TDP1 HLA-DRB4 ARL4A ACTR1B HDGFL3 MST1R LRRC20 WDR11 SFRP1 AP2B1 ATAD3A GTF2IRD1 UBAP1 KANSL1 LGALS7B ATP6V0E2 SET SSR1 DHRS4
UXS1 PLEKHA1 DTYMK EXD2 BIRC5 EPS8 TGFBR3 USP33 CCL13 GPC4 ECI2 RNF11 MXRA7 RETREG3 KCTD3 WDR82 GYS1 PITX1 DPM3 NOL8 RPL23A TXLNA EMID1 KRT5 LYRM2
ASPSCR1 DDX1 GPN3 POGLUT1 TGFBI FDX1 CCL19 TBC1D16 TMEM14B NUSAP1 RHOB UBE2S TSPYL1 MSN RPL37 HNRNPR PIGK GMFB MT2A CHSY1 R3HCC1 HDAC1 POTEF ZNF226 IQGAP2
MACROH2A2 NDUFS1 EIF2B3 DHTKD1 TRAPPC12 RCN1 CHCHD3 ARL5A MEX3C KDELR2 SLTM RPS4Y1 APRT KYAT1 CHMP4B PHYH HINT1 RPN1 DPP8 VRK1 SMPDL3A VWA8 ARL6IP4 F8A2 KDM5D
CXCL5 DAZAP2 SERPINB1 RARRES1 UAP1 KIAA0586 RPL41 FASTKD5 ACTR6 HRAS CSTA FERMT1 MAT2A NME4 GOLM1 APH1A GUK1 CAP1 CPVL P4HA2 MYO6 MEMO1 HSPA14 SPATA20 LRRC59
RPS3A HSD17B12 SYPL1 PRKCZ SAMM50 BMS1 THAP12 RYK ABHD14A ODAM UTP20 CENPX QDPR RAD23B RELB TCFL5 ATP5MC3 MGAT4B HOXA7 URM1 CKLF-CMTM1 TEX10 ERGIC2 NMU UBE2M
ZMAT3 DNAJC9 UBB SRPX RUVBL1 SF3B3 LAIR2 RPS6 TTC19 WSB2 TMA7 PRKAG1 YME1L1 TMEM187 XPC MAK16 PDGFA XYLT2 TMBIM6 RPS12 KLRC4-KLRK1 GOLGA7 MRPS17 SIX1 USP1
CCNI ANKRD17 ANXA2 TWF1 ABITRAM ZNF593 ALDH1A3 MBIP GNB2 TEFM KBTBD11 MAT2B EPHA2 SMARCD2 TDG LSM1 ST6GALNAC2 MTG1 SLC44A4 VBP1 TIMP4 PCYT2 DYNC1H1 NUP85 TNFRSF12A
DYNLL1 ALG9 RNF4 SF3A1 RPS10 FAM50A SPINT2 TSEN2 LAMP2 RPL7 KDELR3 ADAM15 ACTG1 ITGB1BP1 METTL9 YAP1 EFHD2 SUB1 SLC35A5 PLOD3 POLA1 SLC35A3 HYAL2 GNG12 TNFRSF1A
RPS18 TP53RK DIMT1 SMAD2 CRLF3 SEPHS1 NDC1 FBXL4 KLRC3 TMEM38B TAF15 G3BP1 WASHC4 SNRPB TRMT11 HSDL2 RPS19 TXN2 UTP11 RPS15A TFB1M ATP5F1C MED28 MCRS1 NDUFB11
